# LJP005 HA1E 24H-BYL719-10

Organism: Homo sapiens
Source: Enrichr library LINCS L1000 Chem Pert
Set type: genes differentially expressed after treatment with a drug or compound
Resource: https://clue.io/

Up-regulated or higher (49):
MS4A3, PSIP1, GNAS, TFAP2A, S100P, IGFBP2, RALGDS, NOX4, SWAP70, FILIP1L, DEPP1, EDN1, HPGD, CAPG, DEFA4, YBX3, CMAHP, COL5A2, SFTPA2, NEDD9, OGT, WASF1, LYZ, AMOTL2, AQP3,
TACSTD2, TMSB15A, MYC, TCF7L1, BEX1, SLC38A2, CD55, AKAP9, INSR, LAT2, GADD45B, CRIM1, IRS2, ATP9A, CYTH1, COL8A2, DKK1, AMIGO2, SGK1, UGCG, CD9, S100A12, DUSP6, PAN2

Down-regulated or lower (60):
- DDC (dopa decarboxylase)
- FADS1 (fatty acid desaturase 1)
- APOA2 (apolipoprotein A2)
- EMP3 (epithelial membrane protein 3 (MAM blood group))
- MAGEA12 (MAGE family member A12)
- TOMM34 (translocase of outer mitochondrial membrane 34)
- SCD (stearoyl-CoA desaturase)
- PIK3R1 (phosphoinositide-3-kinase regulatory subunit 1)
- PGM1 (phosphoglucomutase 1)
- DDIT4 (DNA damage inducible transcript 4)
- TMT1A (thiol methyltransferase 1A)
- CD14 (CD14 molecule)
- FAH (fumarylacetoacetate hydrolase)
- SELENOP (selenoprotein P)
- CKB (creatine kinase B)
- RNF128 (ring finger protein 128)
- IGFBP6 (insulin like growth factor binding protein 6)
- BNIP3 (BCL2 interacting protein 3)
- SORD (sorbitol dehydrogenase)
- TFRC (transferrin receptor)
- RBP1 (retinol binding protein 1)
- CA9 (carbonic anhydrase 9)
- HSP90AB1 (heat shock protein 90 alpha family class B member 1)
- MX1 (MX dynamin like GTPase 1)
- NEBL (nebulette)
- PITX1 (paired like homeodomain 1)
- HMOX1 (heme oxygenase 1)
- NPTX2 (neuronal pentraxin 2)
- MAF (MAF bZIP transcription factor)
- IGFBP1 (insulin like growth factor binding protein 1)
- SSX1 (SSX family member 1)
- COL9A3 (collagen type IX alpha 3 chain)
- DHRS2 (dehydrogenase/reductase 2)
- STC1 (stanniocalcin 1)
- PDLIM4 (PDZ and LIM domain 4)
- PGK1 (phosphoglycerate kinase 1)
- APOB (apolipoprotein B)
- DHCR24 (24-dehydrocholesterol reductase)
- TNC (tenascin C)
- ADD3 (adducin 3)
- IFIT1 (interferon induced protein with tetratricopeptide repeats 1)
- SLC39A14 (solute carrier family 39 member 14)
- NPM1 (nucleophosmin 1)
- EGR1 (early growth response 1)
- IGFBP3 (insulin like growth factor binding protein 3)
- CXCL8 (C-X-C motif chemokine ligand 8)
- MAB21L2 (mab-21 like 2)
- SCARB1 (scavenger receptor class B member 1)
- ADGRG1 (adhesion G protein-coupled receptor G1)
- INSIG1 (insulin induced gene 1)
- PRAME (PRAME nuclear receptor transcriptional regulator)
- ABAT (4-aminobutyrate aminotransferase)
- MATN2 (matrilin 2)
- IL11 (interleukin 11)
- C3 (complement C3)
- ABCC6 (ATP binding cassette subfamily C member 6)
- CX3CR1 (C-X3-C motif chemokine receptor 1)
- ALDOC (aldolase, fructose-bisphosphate C)
- NQO1 (NAD(P)H quinone dehydrogenase 1)
- TIAM1 (TIAM Rac1 associated GEF 1)
